Organism: Homo sapiens
Source: Harmonizome dataset LINCS L1000 CMAP Signatures of Differentially Expressed Genes for Small Molecules
Set type: small molecule perturbation
Association: gene-small molecule associations by differential expression of gene following small molecule perturbation
Measurement: gene expression by L1000 assay

Increased expression (76):
- PTPRC (protein tyrosine phosphatase receptor type C)
- HSD17B11 (hydroxysteroid 17-beta dehydrogenase 11)
- IER5 (immediate early response 5)
- CPA3 (carboxypeptidase A3)
- GBP1 (guanylate binding protein 1)
- NELL2 (neural EGFL like 2)
- PLAU (plasminogen activator, urokinase)
- H1-2 (H1.2 linker histone, cluster member)
- PLEK2 (pleckstrin 2)
- JUN (Jun proto-oncogene, AP-1 transcription factor subunit)
- HMOX1 (heme oxygenase 1)
- UBE2L6 (ubiquitin conjugating enzyme E2 L6)
- 1060P11.3
- COLEC12 (collectin subfamily member 12)
- LOXL2 (lysyl oxidase like 2)
- HOMER3 (homer scaffold protein 3)
- FTH1 (ferritin heavy chain 1)
- CXCL8 (C-X-C motif chemokine ligand 8)
- ATP11B (ATPase phospholipid transporting 11B (putative))
- CDC42BPA (CDC42 binding protein kinase alpha)
- FN1 (fibronectin 1)
- MMD (monocyte to macrophage differentiation associated)
- EDN1 (endothelin 1)
- H2BC21 (H2B clustered histone 21)
- GPR161 (G protein-coupled receptor 161)
- PCK1 (phosphoenolpyruvate carboxykinase 1)
- CAPN2 (calpain 2)
- GAGE3
- TMEM158 (transmembrane protein 158)
- EMP3 (epithelial membrane protein 3 (MAM blood group))
- SAT1 (spermidine/spermine N1-acetyltransferase 1)
- DDIT4 (DNA damage inducible transcript 4)
- MXRA7 (matrix remodeling associated 7)
- KRT23 (keratin 23)
- VEGFA (vascular endothelial growth factor A)
- RHOC (ras homolog family member C)
- GDPD5 (glycerophosphodiester phosphodiesterase domain containing 5)
- IGFBP7 (insulin like growth factor binding protein 7)
- COL6A2 (collagen type VI alpha 2 chain)
- CLC (Charcot-Leyden crystal galectin)
- FSTL1 (follistatin like 1)
- TPSB2 (tryptase beta 2)
- SLC2A6 (solute carrier family 2 member 6)
- GLRX (glutaredoxin)
- SNAI2 (snail family transcriptional repressor 2)
- CD9 (CD9 molecule)
- RBP4 (retinol binding protein 4)
- ITGA4 (integrin subunit alpha 4)
- TIMP2 (TIMP metallopeptidase inhibitor 2)
- IGF2BP3 (insulin like growth factor 2 mRNA binding protein 3)
- TPM4 (tropomyosin 4)
- MSN (moesin)
- F13A1 (coagulation factor XIII A chain)
- ANXA1 (annexin A1)
- FOSL1 (FOS like 1, AP-1 transcription factor subunit)
- STK26 (serine/threonine kinase 26)
- SOX9 (SRY-box transcription factor 9)
- ATF3 (activating transcription factor 3)
- ITGA5 (integrin subunit alpha 5)
- TCF7L2 (transcription factor 7 like 2)
- EGLN3 (egl-9 family hypoxia inducible factor 3)
- FXYD5 (FXYD domain containing ion transport regulator 5)
- ID4 (inhibitor of DNA binding 4)
- MAFF (MAF bZIP transcription factor F)
- PLIN2 (perilipin 2)
- EPAS1 (endothelial PAS domain protein 1)
- ARL4C (ARF like GTPase 4C)
- NT5E (5'-nucleotidase ecto)
- LGALS1 (galectin 1)
- GABRE (gamma-aminobutyric acid type A receptor subunit epsilon)
- ADM (adrenomedullin)
- NDRG1 (N-myc downstream regulated 1)
- ALB (albumin)
- VIM (vimentin)
- DUSP4 (dual specificity phosphatase 4)
- VSIG4 (V-set and immunoglobulin domain containing 4)

Decreased expression (79):
- TSPYL1 (TSPY like 1)
- TOMM70 (translocase of outer mitochondrial membrane 70)
- DTL (denticleless E3 ubiquitin protein ligase adapter)
- TFF1 (trefoil factor 1)
- NUP62 (nucleoporin 62)
- CPNE3 (copine 3)
- GATA3 (GATA binding protein 3)
- EAPP (E2F associated phosphoprotein)
- CLINT1 (clathrin interactor 1)
- CYP1B1 (cytochrome P450 family 1 subfamily B member 1)
- PRKCD (protein kinase C delta)
- SPR (sepiapterin reductase)
- CDK1 (cyclin dependent kinase 1)
- MREG (melanoregulin)
- AKR7A2 (aldo-keto reductase family 7 member A2)
- UCP2 (uncoupling protein 2)
- PPIF (peptidylprolyl isomerase F)
- TSPAN13 (tetraspanin 13)
- GREB1 (growth regulating estrogen receptor binding 1)
- PCNA (proliferating cell nuclear antigen)
- NUP98 (nucleoporin 98 and 96 precursor)
- MUC1 (mucin 1, cell surface associated)
- PEBP1 (phosphatidylethanolamine binding protein 1)
- FIS1 (fission, mitochondrial 1)
- TMED2 (transmembrane p24 trafficking protein 2)
- DEPTOR (DEP domain containing MTOR interacting protein)
- UBE2A (ubiquitin conjugating enzyme E2 A)
- KIF2C (kinesin family member 2C)
- MSH6 (mutS homolog 6)
- CDK4 (cyclin dependent kinase 4)
- CCNA2 (cyclin A2)
- RAB14 (RAB14, member RAS oncogene family)
- B3GNT1
- MARCKS (myristoylated alanine rich protein kinase C substrate)
- MTHFD2 (methylenetetrahydrofolate dehydrogenase (NADP+ dependent) 2, methenyltetrahydrofolate cyclohydrolase)
- RBM47 (RNA binding motif protein 47)
- BNIP3 (BCL2 interacting protein 3)
- CA12 (carbonic anhydrase 12)
- ZBTB35 (zinc finger and BTB domain containing 35)
- XBP1 (X-box binding protein 1)
- USP1 (ubiquitin specific peptidase 1)
- NR2F2 (nuclear receptor subfamily 2 group F member 2)
- ASCL1 (achaete-scute family bHLH transcription factor 1)
- FABP5 (fatty acid binding protein 5)
- TOP2A (DNA topoisomerase II alpha)
- TARBP1 (tRNA guanosine 2 -O-methyltransferase TARBP1)
- TSPYL5 (TSPY like 5)
- QDPR (quinoid dihydropteridine reductase)
- UBE2C (ubiquitin conjugating enzyme E2 C)
- DCPH1 (damage control phosphatase 1)
- SMC2 (structural maintenance of chromosomes 2)
- ARL6IP1 (ARL6 interacting reticulophagy regulator 1)
- MELK (maternal embryonic leucine zipper kinase)
- FEN1 (flap structure-specific endonuclease 1)
- ETNK1 (ethanolamine kinase 1)
- NOLC1 (nucleolar and coiled-body phosphoprotein 1)
- MAD2L1 (mitotic arrest deficient 2 like 1)
- NPY1R (neuropeptide Y receptor Y1)
- EED (embryonic ectoderm development)
- IMP3 (IMP U3 small nucleolar ribonucleoprotein 3)
- PAICS (phosphoribosylaminoimidazole carboxylase and phosphoribosylaminoimidazolesuccinocarboxamide synthase)
- IGF1R (insulin like growth factor 1 receptor)
- ICAM3 (intercellular adhesion molecule 3)
- RFC2 (replication factor C subunit 2)
- PSMG1 (proteasome assembly chaperone 1)
- G3BP1 (G3BP stress granule assembly factor 1)
- ESR1 (estrogen receptor 1)
- AGR2 (anterior gradient 2, protein disulphide isomerase family member)
- ALDH3A1 (aldehyde dehydrogenase 3 family member A1)
- SLC19A2 (solute carrier family 19 member 2)
- UBR7 (ubiquitin protein ligase E3 component n-recognin 7)
- TUBB (tubulin beta class I)
- DYNLT3 (dynein light chain Tctex-type 3)
- PRPF4 (pre-mRNA splicing tri-snRNP complex factor PRPF4)
- TFF3 (trefoil factor 3)
- TM2D3 (TM2 domain containing 3)
- OLFM1 (olfactomedin 1)
- ATAD2 (ATPase family AAA domain containing 2)
- TCIM (transcriptional and immune response regulator)

Set: BRD-K00007652_-666_MCF7_24.0_h_10.0_um
